Organism: Mus musculus
Source: Enrichr library HDSigDB Mouse 2021
Set type: gene signatures collected for Huntington's disease research
Resource: https://www.hdinhd.org/

Genes (478):
Vdr, Nrarp, Abcb4, Vwa5b2, Gpr83, Gnb5, Papln, Ifrd2, Nkx2-3, Cldn10, Sparcl1, Arel1, Kif1b, Zfp30, Pnma3, Gsk3b, Afmid, Nr1d1, Baalc, Grin2c, Entpd2, Ephx1, Rnf144a, Pde7b, Armc9,
Ntrk3, Ebna1bp2, P3h3, Gpr37l1, Nhp2, Nat14, Chl1, Ly6h, Cap1, Cnr1, Slc67a2, Pcdh19, Irgq, Akt2, St6galnac3, Dcx, Kazald1, Cmtm5, Rhno1, Nif3l1, Sftpc, Parp9, Arhgap33, Tnnt2, Wnt7a,
Mas1, Znhit2, Pds5b, Adamts15, Usp18, Svil, Ehd4, Agfg2, Pdp1, Slc7a10, Drd1, Cacng4, Rxrg, Pmm2, Kif1a, Phactr1, Lrsam1, C1qtnf12, Scara3, Plekhs1, Aco2, Kmt5b, Gga2, Mt3, Glra2,
Tax1bp3, Trim26, Arhgap10, Psmb10, Ablim2, Camkk1, Pcsk7, Vsig2, St8sia2, Trib3, Srm, Tmem114, Map3k14, Trhr, Hey1, Plekho2, Tmem200a, Tmprss6, Fam110b, Map3k12, Tacr1, Dnah1, Hyal2, Eif2ak2, Rcan3,
Id4, St8sia3, Serpind1, Tlnrd1, Cdc42ep4, Dtx3l, Ryr1, Matn1, Enah, Klf3, Hoxd8, Rsad2, Rgs12, Jph4, Pitpnm2, Inpp5j, Rab9b, Rdx, Penk, Cep128, Strip1, Ppp2r2a, Metrn, Hapln2, Tesc,
Ass1, Samd9l, Hap1, Spata3, Rfc3, Tubd1, Chat, Rprm, Klhl35, Rbm11, Bmi1, Gpr153, Syt9, Hrk, Fst, Glul, Irf9, Kcnk13, Ankrd35, Zmynd8, Nnat, Psme1, Ppp1ca, Marcks, Gpr45,
Smoc1, Gtf3c4, Dctn1, Nr2f6, Traip, Mgat4b, Shf, Septin3, Crybb3, Mobp, Mgarp, Ifngr2, Kcnip2, Gzmm, Ivns1abp, Tapt1, Baiap2, Abcc8, Crocc, Ddx11, Mageb4, Jak1, Gnao1, Arid3b, Pafah1b3,
Appbp2, Cpne9, Bhlhe40, Cldn23, Syne4, Efhd1, Slc18a3, Slc11a1, Ddx19b, Sipa1l3, Adora2a, Igsf21, Sorcs2, Fkbp14, Flywch2, Il13ra1, Ptp4a2, Zfyve28, Ntsr2, Hira, Clmn, Smarcd1, Nrep, Stard10, Mfsd6,
Wtip, Cacng1, Pthlh, Bcan, Ankrd29, Mapkapk2, Gprasp2, Commd7, Rgs11, Slc8a3, Kif27, Atp1b2, Gpr146, Fa2h, Fam184b, Faf1, Copg1, Inf2, Ppp6c, Rgs14, Ppp1r16b, Tbc1d8, Itga10, Sh3yl1, Id2,
Ecel1, Spata21, Inka2, Prdx6, Slc27a3, Tpo, Kank1, Kcnh3, Dio2, Mapk12, Hbegf, Ddit4l, Tspan6, Dnajc18, Rad9a, Tgfb1i1, Lancl1, Irx5, Rorb, Itga5, Ppp1r3f, Lmo2, Nrgn, Hcn3, Apoc3,
Asic1, Gnb1, Ndufs3, Pcdh20, Fam76b, Hoxc6, Cemip2, Rbp4, Myo5a, Mapk4, Maneal, Grm4, Gpt, Rhobtb2, Pcsk2, En2, Kdm4b, Ap1s1, Zbtb18, Tsr2, Tlcd1, Map3k11, Camkv, Gbp2b, Lynx1,
Spata2l, Wt1, Pop4, Lin7b, Mkln1, Them6, Foxo1, Rspo1, Zbtb8a, Plpp3, Rfx2, Agt, Phyhip, Scn3b, Erf, Swap70, Hpgd, Il17rc, Prima1, Zmat4, Mal, Gpr85, Acy3, Atp1a2, Fam78a,
Lrrc75b, Nup35, Irf2, Phex, Tpst1, Gng4, Ccdc9, Fgf10, Galnt17, Rbck1, Smim24, Nrn1l, Itpka, Ppargc1b, Igfbp4, Asl, Cox6a2, Tmod1, Dlgap3, Lgi4, N4bp2l1, Txndc9, Prim2, Plk5, Rhoj,
Slitrk3, Cd200, Bmper, Pus3, Has1, Mia3, Pcdhb3, Ccm2, Pcdhb19, Trpc7, Tnfrsf25, Cnksr2, Arg2, Rbfox2, Fjx1, Syt12, Sp4, Dusp16, Cacna2d3, Mthfsd, Cox16, Stmn2, Hdac1, Kcnip3, Samd14,
Hebp1, Slc24a4, Rps6ka4, Acat2, Slc1a2, Gp1bb, Slc35e3, Msrb2, Gldc, Sh3bgrl3, Gstm2, Cd4, St3gal4, Ryr3, Krt9, Gabrd, Lzts3, Nomo1, Blm, Insyn2b, Hrh3, Hes5, Kif26b, Sh3rf2, Rab32,
Plxnb1, Plekhg4, Dnajc2, Gzf1, Cdk2ap1rt, Slc66a1, Shisa2, Clspn, Phkg1, Acss1, Camkk2, Deptor, Cic, Atl2, Nagk, Shank3, Gpr22, Fignl1, Nkx6-1, Cacnb2, Ppp3ca, Slc27a1, Cdkn2b, Sfmbt2, Lpcat4,
Adam23, Gale, Lrrn3, Gpr6, Pid1, Sec14l1, Flot1, Stat1, Fn3k, C3, Sema7a, Dleu7, Myo18a, Kdm4a, Nup93, Arhgef39, Pde10a, Wdfy3, Abca7, Ppp2r5d, Drd2, Polr3k, Pou3f1, Ido1, Hexim1,
Anks1b, Cd99l2, Pgam2, Plcg2, Npas2, Jcad, Lancl2, Pik3r4, Mfge8, Mtf1, Fbl, Adat2, Otof, Ifit3, Tst, Homer1, Ppp1r1a, Usp2, Echdc2, Sgf29, Nupr1, E2f2, Cul4a, Camk4, Abcc12,
Smyd2, Upb1, Myo3b, Ppp1r1b, Nasp, Pcdhb7, Cbx8, Cyp46a1, Necab2, Sbsn, Fads2, Dmkn, Timp4, Insyn1, Cdyl, Ccno, Avpi1, Stat6, Il33, Antkmt, Sntb2, Arf5, Tnfrsf11b, Dusp23, Mtcl1,
Ppp4r4, Zbed6, Fgfrl1

Set: Expression In Striatum Of 5 Mon R6/2 HD Mice GSE26317
Study: GSE26317
